# PANX3

Organism: Homo sapiens
Source: Harmonizome dataset LINCS L1000 CMAP CRISPR Knockout Consensus Signatures
Set type: gene perturbation
Association: gene-gene associations by differential expression of gene A following perturbation of gene B
Measurement: gene expression by L1000 assay

pannexin 3. The protein encoded by this gene belongs to the innexin family. Innexin family members are known to be the structural components of gap junctions. [provided by RefSeq, Jul 2008] (NCBI Entrez Gene Database, 116337)

Increased expression (250):
RPS4Y1, COL4A5, ROBO1, LXN, GNAS, GREM1, TNC, AHNAK2, SPOCK1, TNFRSF10B, NIBAN1, CAMK2N1, CXCL12, KDM5D, KRT23, CDKN1A, GPC4, CA2, GRB7, TFRC, PLOD2, FOXF1, S100A8, S100P, PERP,
CSTA, SRGN, CD36, PCNA, TNFAIP3, NDN, ITGAV, SLC24A3, CLU, EIF1AY, TPM2, S100A7, CLC, MEIS1, YPEL5, PLEK, S100A9, SELENOP, SORBS1, KCNJ2, BCL2A1, LITAF, MPO, B4GALT4, LINC00623,
RASSF2, LOXL2, CPA3, EEF1A2, SPRR3, ABCA1, COL21A1, MREG, CTSC, APOC2, CST7, NVL, ADM, SLC4A1, GPATCH8, ASPH, ZNF589, MAP1LC3B, MMD, FABP4, XPO7, SCGB2A2, C1orf54, TFPI, AHSP,
DEFB1, CXADR, DENND1B, FGF13, SLC22A4, STOM, TUBB2A, BTG3, WNT5A, B3GALNT1, TGFBI, LYPD3, TMEM45A, MS4A3, TIMP4, ALDH1A3, DHRS9, COL15A1, IFI27, FLNA, SOX11, SORL1, HAT1, GM2A, LTBP1,
PCLAF, GATM, SLC16A4, SLC30A1, FLT3, MYO1C, DNAJA3, PLAT, DUSP2, EGLN3, P2RY14, RCAN1, PTPRM, CXCL5, ZFP36L1, CXCL8, L1CAM, CCR7, SRPX, PFKP, ASAP2, SAT1, HEY1, EDN3, DNAJC12,
TRPS1, HBD, CNIH3, GABRE, PIK3C2B, COL4A6, VAMP8, CST6, SEMA3A, PPM1H, SLC2A10, ATOX1, RIPOR2, KHDRBS3, TBX3, CNTN1, BCL11A, PRDX2, PDE8B, KLK7, ZYX, NEBL, PPP2R3A, SGPL1, HCRT,
CHGB, ATF3, SKIC8, KCNK1, PBX1, MAF, ADA, CDH6, CCL20, SCD5, CD99, GYPC, ADAMDEC1, SEZ6L2, SERPINA3, DDX11, ADAM28, PYCARD, FGF2, DAAM1, PLCB1, HINT1, CRYBG1, ACKR3, EMX2,
BMP7, RGS1, RELB, GFOD3P, PLAGL1, PDGFC, PITX1, ATG14, CEBPA, EGR3, IL1RN, HSPA1A, CALML5, NTS, LPAR1, NCOA4, GPRASP1, CTSA, TMED3, RPL10, SSR4, SCGB1D2, SEMA5A, KDM5B, CARMIL1,
IL33, FBN2, IER5, GRIA2, TRAF5, EGR1, ANXA3, NANOG, SPRR1B, CYTL1, FZD3, KLRB1, ZNF516, ITPKB, SLC2A1, BTF3P11, SLC6A14, ANXA2P2, FABP5, HMGA1, DDX17, BPHL, MOSPD1, NBEA, RPS27L,
CXCL10, MAP4K4, TARBP1, NACC2, HNMT, SMPDL3A, DDX3Y, PSAP, PPBP, PTGDS, TRIM22, ZMYM2, USP9Y, RREB1, GALNT7, KAT2B, RAB38, MANBA, SPIB, CA14, DSP, ATP9A, KRT13, ATP6AP1, ATXN1

Decreased expression (249):
CASP10, CHP1, MEF2C, SFRP4, BGN, CCN2, ELN, ENC1, MGP, IL13RA2, COMP, HOXC6, SIRT3, PLA2G2A, XIC, RHOB, AEBP1, CRK, RCAN2, TNNI2, ALDH1A1, NFATC3, ADGRF5, ABHD2, CKM,
NDNF, ID1, SLN, SKP2, SORBS2, TSPAN8, TAGLN, TTN, MYBPC1, KRAS, UCHL1, DLK1, SLPI, ACTA1, DDAH1, AURKB, AK1, EFHD1, ENG, RETREG1, DAPK1, SPIN1, LAPTM4B, MAGEA3, MYL1,
CLDN3, CCP110, CDH11, PGGHG, LMNB2, ITGBL1, CAVIN1, ICAM2, RBBP8, RAB8A, KLF2, PPP1R13B, GLUL, THBS4, TNNC1, SLC37A4, ERAP2, MYL2, WFDC2, TNNC2, SYNJ2, ALDH3A2, GOLIM4, NFAT5, HSD17B12,
CEP55, KLHL41, IGFBP2, TFAM, NDC80, HMGB1, ELOVL5, MICAL2, HS2ST1, MYOT, CCNA2, ACP5, RTN3, ZFPM2, CPT1A, IKZF1, FRZB, SYNE1, ITPR3, MAPKBP1, CCNB1, TECR, INHBA, TDO2, LRRC15,
ABAT, BRD2, C4BPB, NIP7, HIP1, F2RL1, TBX2, SHMT1, TWIST1, TICAM1, CES1, VDAC3, CCDC92, CAMKK2, FAR2, CLEC2B, METRN, ISLR, COL2A1, TNFRSF1B, FBP1, MT1E, TMSB15A, KAZN, FCGR2B,
GALNT10, EIF4G1, MYH2, NKX2-1, MUC4, SCN3A, ANKRD1, CALCRL, PLS3, PDLIM5, NAA15, C2CD5, ZDHHC11, CCND1, MZB1, GLO1, IGHMBP2, CSRP3, EML3, PSMD13, CAPN2, GAS6, PTGIS, GIMAP6, ARAP1,
IGF1, TRIP13, ID4, FGFR3, PRELP, REC8, FUT8, UAP1, NFIC, BRD4, LEF1, FBLN5, GEMIN4, TPD52, MAST2, MAGEA12, TPM3, SPINK1, CNN3, NBPF10, CDC20, SNAPC1, ADSL, NBL1, SEPTIN11,
DUOX2, GNA11, MYH11, AP2A2, EGFL7, CIT, MFAP4, DLX5, PTPN2, KEAP1, CADM1, MYL11, COQ8A, SAFB, ELF3, DMBT1, CTNNAL1, YWHAH, CLEC3B, DYNC1LI2, COL11A1, OLFM4, GUSB, CYCS, LSM12,
CD320, SLC25A13, DBF4, TRAPPC8, DHRS2, ENPP1, CLDN5, TCAP, ASPN, PON3, FBXW7, TAF5, IL10RB, FLI1, TCF4, EIF4G3, NEFM, DHCR24, KHSRP, PIMREG, RBM3, TMEM106C, CD163, CLIP3, CISH,
CRIP2, CD38, P3H2, CKMT2, ENO3, ERG, ARHGDIB, DDX39A, RUFY3, GRK5, MAP1B, SLC22A1, NID2, TAX1BP3, ZNF91, ITGA8, CTSZ, IMPA1, PSMD2, CD1D, JAM3, ZNF274, CEP15, BIN1

Link: https://ncbi.nlm.nih.gov/gene/116337
